# CRCGN012_HEPG2_24H:D12

Organism: Homo sapiens
Source: Harmonizome dataset Carcinogenome Chemical Perturbation Carcinogenicity Signatures
Set type: small molecule perturbation
Association: gene-small molecule perturbation associations by differential expression of gene following small molecule perturbation
Measurement: gene expression by L1000 assay

hexachlorocyclopentadiene 1.26 um perturbation at 24 h in HEPG2 (Carcinogenome)

Increased expression (39):
NUDT9 STIMATE CSK PPARG TIAM1 CXCL2 PNKP RELB PRR15L DYNLT3 LYN PMM2 INPP4B C2CD2 CHN1 NFATC4 E2F2 MOK LCN2 PRKCH SMARCD2 IKZF1 KCNK1 CHMP6 IDE
RXYLT1 CCNH CEP57 PHKA1 VWF TGFBR2 KLHL9 NANOS3 MTERF3 CCNF VASP KMT5B ZBTB35 CHI3L2

Decreased expression (32):
- LDHD (lactate dehydrogenase D)
- YME1L1 (YME1 like 1 ATPase)
- TLCD3A (TLC domain containing 3A)
- TIMM9 (translocase of inner mitochondrial membrane 9)
- GDF15 (growth differentiation factor 15)
- ST6GALNAC2 (ST6 N-acetylgalactosaminide alpha-2,6-sialyltransferase 2)
- DNM1L (dynamin 1L)
- MRPS2 (mitochondrial ribosomal protein S2)
- ZDHHC6 (zDHHC palmitoyltransferase 6)
- FIS1 (fission, mitochondrial 1)
- BLCAP (BLCAP apoptosis inducing factor)
- YTHDF1 (YTH N6-methyladenosine RNA binding protein F1)
- TARBP1 (tRNA guanosine 2 -O-methyltransferase TARBP1)
- CCNB2 (cyclin B2)
- LRPAP1 (LDL receptor related protein associated protein 1)
- HEATR1 (HEAT repeat containing 1)
- HERPUD1 (homocysteine inducible ER protein with ubiquitin like domain 1)
- BPHL (biphenyl hydrolase like)
- MAPK13 (mitogen-activated protein kinase 13)
- UBE3C (ubiquitin protein ligase E3C)
- GDPD5 (glycerophosphodiester phosphodiesterase domain containing 5)
- CDC20 (cell division cycle 20)
- DUSP11 (dual specificity phosphatase 11)
- CRELD2 (CRELD disulfide isomerase 2)
- VDAC1 (voltage dependent anion channel 1)
- RAI14 (retinoic acid induced 14)
- PRPF18 (pre-mRNA processing factor 18)
- ICE1 (interactor of little elongation complex ELL subunit 1)
- WASHC4 (WASH complex subunit 4)
- RHEB (Ras homolog, mTORC1 binding)
- MTPAP (mitochondrial poly(A) polymerase)
- SLFN12 (schlafen family member 12)
